Cell-essential genes in PL4
Homo sapiens, BioGRID ORCS

Genes with a Scaled Bayesian Factor (BF) greater than 0 were identified as fitness genes (hits) for this cell line in this CRISPR screen. The modified BAGEL analysis computed gene-level BFs by the sgRNAs by averaging them instead of summing them. A 5% FDR threshold was used.

Cells: PL4 (Pancreatic Ductal Adenocarcinoma Cell Line)
Setup: Timecourse, 14 Days
Phenotype: cell proliferation
Library: Human CRISPR Library v.1.1 (CRISPRn, knockout, Cas9)
Format: Pool, negative selection
Genes scored: 17995
Analysis: BAGEL
Hit criterion: Score.1 (Bayes Factor) > 0.0
Study: Behan FM (2019), PMID 30971826

Hits (1427):
PHGR1, RPL7, RPL21, RGPD6, POLR2G, RPS12, RPL7A, SKAP2, PAFAH1B1, POLD1, KRAS, IGBP1, MED11, SPC24, RRN3, LSM3, POLR3B, GTPBP4, ELOC, POLR2C, RPL19, PSMC2, RPL23, PLK1, LRRC37A3,
OGT, POLR1F, RPL11, RPA3, UPF2, ORC6, EIF1AX, SMU1, RBM14, SF3B3, UGT1A8, UBL5, SNRPG, SNRPD3, RPS28, RPS15A, RPS14, RPL37A, RPL34, RPL31, PSMB3, PRPF38A, PRPF19, NDUFC2-KCTD14, NAA38,
FAM86B1, CDC27, BCL2L2-PABPN1, ACTR2, UBE2I, SF3B6, RAN, PSMC3, PSMA6, H3C13, RCC1, HNRNPK, GINS2, RPS4X, NOP58, CDC42, RPL13, SNRPF, INTS11, RBMX, XAB2, SNRPD1, PSMA2, INTS9, SRSF3,
GINS1, RPL18A, PSMD6, NCBP2, PUF60, ABCE1, POLR2A, PPP1R12A, GINS4, UBA52, NUTF2, SNU13, SF3B5, HSPA9, RACGAP1, RPS20, H2BC9, CPSF3, RPS19, CDC7, USP17L5, PPIAL4G, PSMB6, CSE1L, PPWD1,
INCENP, EIF4A3, RPL8, RPL15, RPL17, RPS3, DHDDS, RBM39, YJU2, NEDD8, BANF1, ERH, VCP, CTDP1, PSMB4, RPL27A, MCM7, SNRPA1, PSMA3, PRELID3B, DARS1, SBDS, MYC, SLU7, RPS16,
RPS15, NCBP1, RAD51, BIRC5, POLR2F, RPA1, CHMP2A, CENPW, KAT8, TIMM9, CDK1, PSMA7, COPS5, GGPS1, HINFP, RPL5, VPS25, NIFK, WDR77, COPB1, MED20, CAPZB, WEE1, ALYREF, RPSA,
AURKB, RRM1, RPL26, POLR3A, HARS1, LSM5, PKMYT1, H2BC7, SLC9B1, RPLP1, RTF2, MFAP1, CCT8, GPN2, SUMO2, RUVBL2, KIF23, PRPF40A, H2BC3, LSM2, PCNA, CENPM, RPL24, MCM2, THOC2,
TPX2, USP39, GTF2B, LTO1, RPS8, ARPC4, TUBG1, FBXO5, UTP15, UBTF, PHB1, RPS18, SF1, ATP6V1B2, SNRNP27, U2AF1, CIAO3, POLR2K, GTF2E2, LCE1E, LYRM4, RPL30, CLP1, CKAP5, SUPV3L1,
ESPL1, LSM4, TBC1D3F, PRAMEF5, MCM3AP, MED6, SRP54, VCY, MAD2L1, PMPCB, POLR2B, RPS7, RPS11, TIMM23, RPL23A, KIF4A, RPS29, RPF2, SNRNP200, H2BC15, SF3A3, VPS28, SEC61A1, EIF3A, SNUPN,
GNL2, SPC25, EXOSC6, FAU, COPB2, LRR1, PRPF8, KIF18A, NARS1, POLR2D, PPIL2, LSM7, PLRG1, YARS1, RAD17, CCT4, MPHOSPH10, SS18L2, SOD1, ZBTB11, PKN2, ANAPC10, ELOB, MDN1, XRCC6,
ABCB7, LAS1L, PRPF31, MED28, ATR, TBL3, KANSL2, MED14, SUPT5H, DNM2, RAC1, TICRR, GTF2E1, ATP2A2, RPAP1, TSR2, BRF2, ACTR3, PSMD12, MED22, ENY2, DDX42, CDT1, RANGAP1, SRSF2,
SKP1, PRIM1, HMGCS1, RPL10A, CFLAR, NRF1, PSMD3, DUT, SARS1, MYH9, HEATR1, SNAPC4, DBR1, NSL1, ECD, LARS1, MED4, RHEB, EFL1, PRELID1, QARS1, DTL, NUF2, EEF2, SNRPD2,
CDC23, TONSL, EIF4E, RPL3, SAP30BP, POLR2E, UFD1, CENPN, SAMM50, DONSON, SNRPE, WDR43, PPAN, CCT3, SF3B2, VMP1, LUC7L3, MICOS10, EPRS1, BCL2L1, EXOSC2, DYNC1I2, GPN1, RPS23, CHEK1,
TXNL4B, CDC45, WDR70, CRKL, PSMB1, ANAPC1, PSMA4, CDC16, RPS21, TRAPPC8, H2BC4, NVL, CNOT3, AARS1, PFDN6, TRMT112, RPL39L, SEC61G, UROD, WDR33, RPL18, RBX1, RPL38, TOP2A, CCNK,
CARS1, SPOUT1, YBX1, GTF2A2, MAK16, NUP85, CDK9, PSMC6, MIS12, PHAX, SNRNP25, RPL6, CDC123, KPNB1, PSMB5, ALDOA, THOC7, KIF11, SPDL1, DHX15, EIF3B, CCNA2, IPO11, MARS1, PMF1,
NHLRC2, DDB1, EIF3D, NEDD1, SRP19, GSPT1, TXNL4A, PRMT5, PSMB7, TRIM37, KARS1, LTV1, RBM22, RPS25, CDK7, RPL14, NOL9, PCID2, CDC5L, SMC1A, KNL1, UXT, NIP7, CCT2, SNAPC3,
SNAPC1, EIF2B5, PSMC4, SF3A2, DDOST, ERCC3, PCBP2, METTL14, SUPT16H, NUDT21, URI1, SNW1, SNRPB2, THOC3, MFN2, CDC20, DAD1, SEC13, CENPK, SACM1L, PRC1, NOP16, CCNC, ARIH1, ORC1,
NSA2, NUP155, COPA, RABGGTB, SUPT6H, PRMT1, POLR1E, EFTUD2, CDCA8, ISY1-RAB43, COPZ1, PSMB2, GUK1, DDX20, PWP2, BUB3, PPP1R8, SRSF1, RHOQ, RRS1, MED30, LYRM7, U2SURP, TIPARP, RFC5,
RWDD4, TIMM13, PCYT1A, UBA1, PPIA, HGF, COPS6, TUBB, SSU72, RPLP2, SCD, CENPC, IMP3, MCM4, RPL36, CHERP, NFYC, RAD21, PSMA5, NPIPA5, DDX54, S100G, EXOSC9, EIF2B4, ATP6V0D1,
TNPO3, PPIL4, NAPA, TUT1, PLK4, H3C14, RNF20, TRAPPC3, FECH, SF3A1, RPS9, CHCHD4, DBF4, POLR2L, NAA15, PSMD14, DDX39B, MEPCE, RPL35, SDAD1, RPA2, DHX9, ATP6V0C, HMGB1, AQR,
FDX2, H2BC18, NUP133, EIF3J, DNAJC11, ELL, HNRNPH1, SMC4, RFC4, DTYMK, NUBP1, POLD3, COXFA4, RPL32, GTF2H4, INTS6, TARS1, SRRT, HNRNPU, XPO1, H2AC14, CPSF2, THOC5, DDX56, CDC73,
ATP5F1A, DR1, CRCP, TAF1, NDUFB3, PARD6B, POLR1A, GRPEL1, RIOK1, SFPQ, PMPCA, MED31, COPS8, EIF2S1, PHB2, UBE2M, EIF2S3, ATL2, CCDC172, VIRMA, MCM5, GPKOW, ZBTB35, ACTR10, TRIAP1,
POU5F1B, RPS13, RBM17, NOTCH2NLA, RRM2, GTF2H2C, RNF113A, ACVR2A, CINP, HCFC1, DDX51, BUD23, RRP15, COPG1, CDK12, RPL35A, HDAC3, TMED10, EIF1AD, YAE1, TUBGCP2, TAF6, PDCD11, EFR3A, ANKLE2,
NAT10, SNAPC2, PRPF38B, THAP5, NSF, LLPH, NUP214, TRAPPC2, NDUFB10, CENPE, TUBA1B, TPT1, TXN, NOL10, ATP5PB, PPP1CB, HNRNPL, NRDE2, LIMS3, TFAM, KIN, TOE1, TUBGCP4, GNL3L, BRD4,
RPS24, MCM6, COPS4, EIF2B3, POLR1B, EIF3I, PPP2R1A, KRT81, ISY1, MGAT4A, NPLOC4, DYNLRB1, PPP4C, INTS4, RPLP0, RARS1, CD163, GTF2F2, SNRNP35, DAP3, HSP90B1, RPL28, H2AC16, WDR82, ARL2,
RINT1, COX20, MRPL50, RSL24D1, NXT1, KRTAP5-10, FARSA, RSL1D1, SMG1, PTPA, CDK11A, RPS5, DDX3X, NDUFS7, RPL12, DHX16, DDX6, SF3B4, RAD9B, IL18, POLR2I, RAMAC, POLE, SMC2, VARS1,
ELMO2, RMP64, CACTIN, GNL3, TAF1C, TOPBP1, TAF12, PRPF4, NUP160, POLA2, DSN1, PSMD4, ERGIC2, PSMA1, RPS6, DDX21, ZWINT, NDUFB9, SPCS3, MASTL, PDPK1, RFC2, DHX37, TCP1, LSM11,
RPS2, IGF1R, UBE2N, TLK2, USPL1, CENPI, DDX52, DKC1, COPE, U2AF2, NOP56, CCT7, TMA16, SKA1, ACTL6A, UGT2B15, POLR1C, TANGO6, TSG101, MTBP, MRPL42, UBE2V1, SLC25A3, MED27, SMC3,
ALG1L1P, HAUS7, DGCR8, CCT6A, MRPL41, POLR3K, NXF2, SBNO1, RABL2A, ATP5MG, OTUD4, RPL22, NMD3, MED17, DDX10, RACK1, XPOT, AKIRIN2, UPF1, CLNS1A, EIF1AY, CENPA, DDX41, FAM50A, WDR18,
RMND1, AGAP6, KRTAP5-6, CDC6, ALG11, LSM6, CCAR1, MTREX, EIF1, MRPL15, POLR3F, DMAC2, RNMT, IMP4, PRPF3, SON, NUS1, ATP6V1G1, RPL27, CSNK2B, LCE2C, COG3, TINF2, PKM, H2BC11,
IK, LCE2A, PRPF18, ATP6V1A, GSTA5, RPL4, MRPS6, NCAPG, NDUFS8, PAM16, MED12, MRPS21, RPP38, RPL13A, NUBP2, MT1E, ABCF1, AAMP, CCNB1, ZNF141, CCND1, EXOC3, DHX8, MRPL44, CKS2,
TCOF1, WARS1, PTTG1, DDX23, HIGD2A, TOP3A, EIF5A, MRPL48, TUBA1C, PSMD1, ARF1, AP1S2, CALM2, DSTN, ZPR1, CENATAC, ZMAT2, TFIP11, FADD, RNF4, RBBP5, ARPP19, ARPC3, PFDN2, DEFB129,
KRTAP4-11, ARCN1, CTCF, ACTR6, ZNG1A, CRNKL1, FNBP1, PSMG4, RIMBP3B, C8orf44, SNAP23, UFC1, MRPS10, ALG2, COQ4, PSMD2, LIN9, ATP5MK, HAUS1, THOC1, POP5, GATB, MRPL34, TOMM40, CFAP298,
UQCRH, SSRP1, NRBP1, HNRNPC, COPS2, CYCS, COX7C, NHP2, TARDBP, EAPP, UBB, EXOSC3, NUP93, PMF1-BGLAP, TOP1, SYMPK, PISD, MTIF2, ZNF404, TRAPPC11, CHMP6, 729574, UTP18, VARS2, RPP14,
DYNC1H1, NDUFC2, YRDC, BCCIP, CLSPN, CSTF3, DIMT1, NDUFA11, ETF1, UBE2L3, SNRNP70, FCGR1A, MRPS18A, RBBP6, NDUFA13, RNGTT, HAUS3, UBR4, HAUS6, PES1, SDE2, RUMY4, FNTA, CNEP1R1, CLTC,
HNRNPM, PSMD7, EIF2B2, THG1L, MAX, NOC2L, TRAPPC1, WDR1, MED26, SNAPC5, TFB1M, EXOSC7, HAUS8, DDX47, SNF8, MRPS35, KCMF1, CD151, FARSB, AHCTF1, RUVBL1, H2AC17, HJURP, EIF5B, ZNF143,
CCT5, SRBD1, MTRF1L, ASCC3, FAM177B, PSMG3, MMS22L, HUS1, DEFB114, TAF1A, TP53RK, MRPS14, POLR2M, BUD31, EIF4E2, UTP20, KLF5, SAE1, KRTAP5-11, GGTLC2, SPDYE1, NAA10, GEMIN8, RPE, NUP98,
GOSR2, PDRG1, GPN3, CCDC66, TTC1, DNAJA1, COA5, DNAJC17, GBF1, GPS1, GTSE1, EIF5AL1, CTDSPL2, DDX49, KLF10, POLD2, SRSF6, FKBP3, ZMYM2, POTEJ, NDUFB7, ERCC2, GAK, MRPS5, DDTL,
PREB, SAP18, KDELR3, ARB2A, YKT6, GARS1, VCX2, RPP30, CNOT9, SIN3A, ZNHIT2, FOSL1, TMEM168, GTF2F1, XRCC5, NFS1, DHFR, ATP6V1E1, CRIPTO, UQCRQ, LSG1, IFITM3, DPPA3, SENP6, PGGT1B,
MRPL39, H2AC20, TUBGCP3, CHAF1B, COX7B, NDC80, FAIM, TFDP1, CMC1, ARPC2, RMP24, PRPF6, KNTC1, CTR9, ZNF180, GEMIN4, MTHFD2L, UBE2NL, ZNF441, ALG10B, CTNNBL1, ATRIP, CEP192, UTP6, RBSN,
TADA1, NCKAP1, NDUFA1, SETD1A, EWSR1, TIMM10, OPA1, ZNF407, AKR1B15, CNOT7, TTC27, RBBP4, PSMC5, NAA20, ATG4C, DNAJA3, NAA50, CPSF6, TRAM1L1, BCAS2, PIK3C3, POLA1, FASN, PGAM1, MRPS9,
UBAP1, TMEM165, ANAPC5, NARS2, MRPL21, LGALS9, NOPCHAP1, DIS3, RNPC3, RIOK2, RFC3, PPP2R2A, ELAC2, NDOR1, NDUFA6, KIF20A, MRPS18C, CRCT1, UTP25, GEMIN5, HAUS4, USP12, TFB2M, RRP7A, TEFM,
TGS1, HMGN5, MRTO4, FSAF1, GMPPB, SSB, ZC3H8, YEATS4, RPAP3, GTF2H1, MRPL35, PPP2CA, H2BC8, GNG11, NUP54, NOL6, SNAP91, BORCS5, NUDT4, EIF3C, PAK1IP1, DLG1, MZT1, CMTR1, LGI1,
ANKIB1, NPM1, C4orf51, MAD2L2, UTP4, TIMM22, IPO7, TTI2, PIP5K1A, FIP1L1, PABPC1, EIF3CL, ZNF429, POLR2H, NSMCE4A, EXOSC4, SLC44A5, KMT5B, PCF11, MRPL47, TUBGCP6, ISCA1, NOP10, PDCD7, HYPK,
POP7, CDC37, RBMXL1, EXOC2, HSPE1, POP1, HNRNPA1L2, PTPN23, MYOT, SMC5, MRPL11, MRPL43, MCM3, ZNF83, YTHDC1, CTAGE9, ANAPC4, MED9, POU5F1, TIMELESS, PIGY, ASCC1, UBE2H, TMEM242, BRF1,
PRP4K, ANGPTL3, HGS, PSMC1, WWTR1, H3-4, POTEG, DUXA, RNPS1, ARSB, SNX25, ARHGAP11A, PRAC1, TAF1B, HYOU1, CHAF1A, ATP6V1D, SLC31A1, WFDC13, CIAO1, TRRAP, PTPN2, RRP9, RAB1A, TUBGCP5,
NDUFA3, SCLT1, SCFD1, PRKAR2A, SRSF7, UQCRFS1, TAX1BP1, STK24, RAD9A, SCAP, BANP, RRP12, PDSS1, PPP4R2, PABPN1, LYPD6, RRP1, TRMT10C, DDX18, IARS2, EIF6, MRPL27, CNOT1, EZR, POLR3C,
SLF1, SERINC3, LDHA, TMEM258, SLC35A1, LETM1, COX17, H2BC6, PET117, RPF1, EIF5, MARS2, SRCAP, DOHH, RARS2, SNRPB, LARP1B, RPS27A, KANSL3, SART1, EEIG2, DCTN4, SPRYD4, PGAM4, DCTN3,
DDX5, H2BC13, FAM133B, S100A10, ALDOC, SPANXC, DCTN5, METTL16, ILF3, PPP3CC, RBM25, SUCLA2, BRAT1, NCAPD2, STYX, TTF2, ZFP14, TRAPPC5, FAM91A1, ARL4A, RPL36A, HNRNPA1, ZNF519, VPS4A, NKAP,
DCLRE1B, PFN1, SRP14, MT1B, TPR, APOBEC4, INTS8, GOLGA6B, PCBP1, ZC3H15, ZNF486, SETD7, WDR5, REXO5, NXF3, NUP50, DPY19L2, TACC3, ZCCHC9, INTS7, STAG2, EXOC1, TRIM49D1, TADA2B, ZNF664,
SKA2, BUB1, LIN52, YPEL5, PPP1R2, PPT2, ARHGAP11B, EEF2KMT, RAE1, PFDN5, EIF2S2, SMNDC1, DPCD, AKTIP, POTEI, SF3B1, ATXN10, ZNF812P, MYBBP1A, NAE1, WDR73, WAPL, ORC4, TEX10, C2orf15,
POTEM, FXN, BCLAF1, MST1, UTP23, GTF2IRD2B, RBMX2, YIPF3, ZNF730, ODR4, CNTN1, CDC40, FKBP1A, CSNK2A1, TMEM50B, SMAGP, RMI1, INTS3, MRPL45, KRT1, PHF5A, LCE5A, ZNF705D, POTEF, PSMG2,
HTATSF1, RBM8A, CDK4, CLEC2B, DDX46, CCDC9, ZNG1C, ZBTB17, RBM18, MED10, MRPL55, CWC22, NAT2, ARF6, CCDC152, STARD7, ECT2, AGR3, COX6A1, TTC19, NCAPH, ATP5PD, MTOR, UBE2K, AFG2B,
PIGA, FOXP2, KIF18B, PNPT1, CSN2, COX4I1, TBCD, TOMM22, CBX3, GRB2, DEXI, MCRS1, MARK2, AFG3L2, CMPK1, PDE4DIP, RFT1, FNDC3B, KDM1A, CIAO2B, RNF103-CHMP3, BNIP3, SRSF11, BOD1L1, TAF5L,
CYB5R4, CEP290, RBM28, GEMIN7, ARHGAP29, ADSS2, WDR12, BUB1B, ELMOD2, DDX55, TIMM17A, TMEM92, RCL1, SDHB, PSMD8, MAU2, GEMIN6, CTNS, PPP1R7, ARPC1A, MRPL10, STARD5, TP53BP2, INTS10, ICE2,
AP5M1, GGTLC1, NIPBL, CD48, H2AC18, LSM12, MRPL16, PWP1, H2AC6, MRPS16, SUGP1, YJU2B, BRPF1, RPL36AL, VTI1B, BCAP29, WASHC2A, FCER1A, TUFM, AATF, ADAMTS3, YWHAE, MTRF1, RBM19, NOC4L,
LAGE3, H2AJ, PIK3CB, SMARCE1, NOM1, PSMD11, PIK3CA, INTS5, IPO13, MRPL23, C5orf15, OTOP1, MBOAT2, TFG, DYNLL1, USP18, EIF3F, DEFB1, RPUSD4, SDHD, FCGR1BP, RPRD1B, SCARB2, CATSPER4, SIGLEC8,
TMSB15A, HSBP1
